Organism: Homo sapiens
Source: Enrichr library LINCS L1000 Chem Pert
Set type: genes differentially expressed after treatment with a drug or compound
Resource: https://clue.io/

Up-regulated or higher (49):
CELF2, SERPINA1, PIP4K2A, ASS1, SLC39A8, YARS1, ORM1, ASNS, PDGFRA, ASPH, GPX2, AUTS2, GPR137B, INPP4B, KRT7, MYO10, XPOT, FBN2, CHST15, SELENBP1, SERTAD2, AARS1, ARHGEF2, UBL3, UGDH,
HLA-DQA1, RBP4, CES1, NQO1, SRC, GALNT10, AKR1C2, IGKC, EIF4EBP1, PCK2, STS, CBS, MLPH, EDEM1, PHGDH, SLC7A11, FCGBP, DDIT4, KRT23, MTHFD2, AKR1C1, XYLT1, C2CD2, CDKN2A

Down-regulated or lower (30):
IGFBP5, HMGCR, CXADR, BEX1, FDFT1, DHCR24, IGFBP2, TUBA1A, KCTD12, PSPH, TMEM97, KLK11, HMGCS1, RAD51C, UGCG, CYP1B1, EFNB2, TIAM1, MSMO1, NREP, DHCR7, ECM1, NPY, ACTG2, IDI1,
CHEK2, FGF13, SKIC8, BASP1, SEZ6L2

Gene set: LJP005 HEPG2 24H-neratinib-0.37
